Set: Esmolol (hydrochloride)_MIA PaCa-2
Species: Homo sapiens
Database: Harmonizome dataset Tahoe Therapeutics Tahoe 100M Perturbation Atlas
Description: Esmolol (hydrochloride) perturbation in MIA PaCa-2 cell line (Tahoe Therapeutics)
Set type: drug perturbation
Association: gene-drug perturbation associations by differential expression of gene following drug perturbation
Measurement: gene expression by RNA-seq

Increased expression (100):
- PSD3 (pleckstrin and Sec7 domain containing 3)
- BCAR3 (BCAR3 adaptor protein, NSP family member)
- CD44 (CD44 molecule (IN blood group))
- DST (dystonin)
- KTN1 (kinectin 1)
- POTEF (POTE ankyrin domain family member F)
- WWTR1 (WW domain containing transcription regulator 1)
- HSP90AA1 (heat shock protein 90 alpha family class A member 1)
- GPRC5A (G protein-coupled receptor class C group 5 member A)
- CAPRIN2 (caprin family member 2)
- MACF1 (microtubule actin crosslinking factor 1)
- RUNX1 (RUNX family transcription factor 1)
- GBE1 (1,4-alpha-glucan branching enzyme 1)
- IGF2BP3 (insulin like growth factor 2 mRNA binding protein 3)
- HIVEP3 (HIVEP zinc finger 3)
- SLC4A7 (solute carrier family 4 member 7)
- PODXL (podocalyxin like)
- NPAS2 (neuronal PAS domain protein 2)
- ITPR3 (inositol 1,4,5-trisphosphate receptor type 3)
- PTPN12 (protein tyrosine phosphatase non-receptor type 12)
- GAPDH (glyceraldehyde-3-phosphate dehydrogenase)
- IMMP2L (inner mitochondrial membrane peptidase subunit 2)
- SLC38A2 (solute carrier family 38 member 2)
- ANKRD12 (ankyrin repeat domain 12)
- VIM (vimentin)
- RAD51B (RAD51 paralog B)
- APP (amyloid beta precursor protein)
- UACA (uveal autoantigen with coiled-coil domains and ankyrin repeats)
- STAT1 (signal transducer and activator of transcription 1)
- ASAP1 (ArfGAP with SH3 domain, ankyrin repeat and PH domain 1)
- TSC22D1 (TSC22 domain family member 1)
- ANGPTL4 (angiopoietin like 4)
- CSNK1A1 (casein kinase 1 alpha 1)
- CENPF (centromere protein F)
- RAB27B (RAB27B, member RAS oncogene family)
- ACTG1 (actin gamma 1)
- IGF2BP2 (insulin like growth factor 2 mRNA binding protein 2)
- SERPINA3 (serpin family A member 3)
- EMP1 (epithelial membrane protein 1)
- ATP2B4 (ATPase plasma membrane Ca2+ transporting 4)
- FMNL2 (formin like 2)
- JMJD1C (jumonji domain containing 1C)
- APLP2 (amyloid beta precursor like protein 2)
- UBE2E3 (ubiquitin conjugating enzyme E2 E3)
- ENO1 (enolase 1)
- NCEH1 (neutral cholesterol ester hydrolase 1)
- MT2A (metallothionein 2A)
- HSP90AB1 (heat shock protein 90 alpha family class B member 1)
- TOP1 (DNA topoisomerase I)
- EXOC4 (exocyst complex component 4)
- VCL (vinculin)
- TRIP12 (thyroid hormone receptor interactor 12)
- KPNA4 (karyopherin subunit alpha 4)
- MCL1 (MCL1 apoptosis regulator, BCL2 family member)
- PLEKHA4 (pleckstrin homology domain containing A4)
- CMIP (c-Maf inducing protein)
- YWHAQ (tyrosine 3-monooxygenase/tryptophan 5-monooxygenase activation protein theta)
- TM4SF1 (transmembrane 4 L six family member 1)
- MYH9 (myosin heavy chain 9)
- TTC28 (tetratricopeptide repeat domain 28)
- MYOF (myoferlin)
- PYGB (glycogen phosphorylase B)
- FNDC3B (fibronectin type III domain containing 3B)
- RNF213 (ring finger protein 213)
- SDCCAG8 (SHH signaling and ciliogenesis regulator SDCCAG8)
- TGM2 (transglutaminase 2)
- DOCK11 (dedicator of cytokinesis 11)
- SPATS2L (spermatogenesis associated serine rich 2 like)
- EGR1 (early growth response 1)
- ADGRG6 (adhesion G protein-coupled receptor G6)
- SHC1 (SHC adaptor protein 1)
- ITGB1 (integrin subunit beta 1)
- SMAD3 (SMAD family member 3)
- GPAT3 (glycerol-3-phosphate acyltransferase 3)
- SERPINB9 (serpin family B member 9)
- SYNE2 (spectrin repeat containing nuclear envelope protein 2)
- KMT2C (lysine methyltransferase 2C)
- ERRFI1 (ERBB receptor feedback inhibitor 1)
- LOXL2 (lysyl oxidase like 2)
- MYO10 (myosin X)
- EZR (ezrin)
- PHLDA1 (pleckstrin homology like domain family A member 1)
- SYAP1 (synapse associated protein 1)
- HSPA8 (heat shock protein family A (Hsp70) member 8)
- ASPM (assembly factor for spindle microtubules)
- ARHGAP5 (Rho GTPase activating protein 5)
- DNER (delta/notch like EGF repeat containing)
- ITGB4 (integrin subunit beta 4)
- PRRC2A (proline rich coiled-coil 2A)
- RTTN (rotatin)
- SMYD3 (SET and MYND domain containing 3)
- CAPN2 (calpain 2)
- TANC2 (tetratricopeptide repeat, ankyrin repeat and coiled-coil containing 2)
- BCAS3 (BCAS3 microtubule associated cell migration factor)
- SQSTM1 (sequestosome 1)
- LPP (LIM domain containing preferred translocation partner in lipoma)
- SPTAN1 (spectrin alpha, non-erythrocytic 1)
- FNIP1 (folliculin interacting protein 1)
- ZBTB38 (zinc finger and BTB domain containing 38)
- MEF2A (myocyte enhancer factor 2A)

Decreased expression (100):
- TMSB10 (thymosin beta 10)
- HSPA5 (heat shock protein family A (Hsp70) member 5)
- PTMA (prothymosin alpha)
- TMSB4X (thymosin beta 4 X-linked)
- RPL35A (ribosomal protein L35a)
- FTL (ferritin light chain)
- TPT1 (tumor protein, translationally-controlled 1)
- RPS24 (ribosomal protein S24)
- KDM3A (lysine demethylase 3A)
- DLG1 (discs large MAGUK scaffold protein 1)
- CADM2 (cell adhesion molecule 2)
- RPLP1 (ribosomal protein lateral stalk subunit P1)
- RPL36A (ribosomal protein L36a)
- RPL31 (ribosomal protein L31)
- RPS19 (ribosomal protein S19)
- RPL38 (ribosomal protein L38)
- HSP90B1 (heat shock protein 90 beta family member 1)
- EIF1 (eukaryotic translation initiation factor 1)
- RPS23 (ribosomal protein S23)
- SLC25A36 (solute carrier family 25 member 36)
- MATR3 (matrin 3)
- RPL34 (ribosomal protein L34)
- GARS1 (glycyl-tRNA synthetase 1)
- RPS27A (ribosomal protein S27a)
- TMEM123 (transmembrane protein 123)
- RPLP2 (ribosomal protein lateral stalk subunit P2)
- SCD (stearoyl-CoA desaturase)
- HNRNPU (heterogeneous nuclear ribonucleoprotein U)
- RPL12 (ribosomal protein L12)
- RPS21 (ribosomal protein S21)
- EFNA5 (ephrin A5)
- TP63 (tumor protein p63)
- TOMM20 (translocase of outer mitochondrial membrane 20)
- RPL36 (ribosomal protein L36)
- NAP1L1 (nucleosome assembly protein 1 like 1)
- RPS29 (ribosomal protein S29)
- MINDY2 (MINDY lysine 48 deubiquitinase 2)
- RPL26 (ribosomal protein L26)
- ZNF217 (zinc finger protein 217)
- NPR2 (natriuretic peptide receptor 2)
- WDR45B (WD repeat domain 45B)
- TNS3 (tensin 3)
- NAMPT (nicotinamide phosphoribosyltransferase)
- ERO1A (endoplasmic reticulum oxidoreductase 1 alpha)
- HNRNPH1 (heterogeneous nuclear ribonucleoprotein H1)
- SRGN (serglycin)
- RPS5 (ribosomal protein S5)
- MAP1LC3B (microtubule associated protein 1 light chain 3 beta)
- RPL37A (ribosomal protein L37a)
- EPHA4 (EPH receptor A4)
- CALR (calreticulin)
- NPM1 (nucleophosmin 1)
- UBE3C (ubiquitin protein ligase E3C)
- PPP2R2A (protein phosphatase 2 regulatory subunit Balpha)
- FUS (FUS DNA/RNA binding protein)
- KPNB1 (karyopherin subunit beta 1)
- RPL32 (ribosomal protein L32)
- ARF1 (ARF GTPase 1)
- SMG1 (SMG1 nonsense mediated mRNA decay associated PI3K related kinase)
- HERC4 (HECT and RLD domain containing E3 ubiquitin protein ligase 4)
- RIOK3 (RIO kinase 3)
- TFRC (transferrin receptor)
- SEMA3C (semaphorin 3C)
- CAVIN1 (caveolae associated protein 1)
- RPL37 (ribosomal protein L37)
- RPS25 (ribosomal protein S25)
- KHSRP (KH-type splicing regulatory protein)
- VDAC1 (voltage dependent anion channel 1)
- IFIH1 (interferon induced with helicase C domain 1)
- MT1X (metallothionein 1X)
- HLA-B (major histocompatibility complex, class I, B)
- RSL1D1 (ribosomal L1 domain containing 1)
- WSB1 (WD repeat and SOCS box containing 1)
- SMCHD1 (structural maintenance of chromosomes flexible hinge domain containing 1)
- TAF1D (TATA-box binding protein associated factor, RNA polymerase I subunit D)
- RPL19 (ribosomal protein L19)
- PTP4A2 (protein tyrosine phosphatase 4A2)
- PNRC1 (proline rich nuclear receptor coactivator 1)
- RPS8 (ribosomal protein S8)
- OLA1 (Obg like ATPase 1)
- RBM39 (RNA binding motif protein 39)
- RPS27 (ribosomal protein S27)
- CAMTA1 (calmodulin binding transcription activator 1)
- RFC3 (replication factor C subunit 3)
- CCDC47 (coiled-coil domain containing 47)
- SLC38A1 (solute carrier family 38 member 1)
- NUP58 (nucleoporin 58)
- RPL35 (ribosomal protein L35)
- SF3B2 (splicing factor 3b subunit 2)
- HLA-E (major histocompatibility complex, class I, E)
- ZCCHC7 (zinc finger CCHC-type containing 7)
- TAF15 (TATA-box binding protein associated factor 15)
- RPS28 (ribosomal protein S28)
- CALM2 (calmodulin 2)
- RPL4 (ribosomal protein L4)
- SOD2 (superoxide dismutase 2)
- RPL39 (ribosomal protein L39)
- RAB7A (RAB7A, member RAS oncogene family)
- RPS13 (ribosomal protein S13)
- RLF (RLF zinc finger)
